BC-94-GN01_0.1uM
Homo sapiens, Harmonizome dataset NIBR DRUG-seq U2OS MoA Box Gene Expression Profiles

Dose=0.1uM, Pyrimethamine, Dihydrofolate Reductase (DHFR) Inhibitors;Pharmacological Chaperones targeting DHFR, GSTP1 (Novartis, 4993)

Link: https://pubchem.ncbi.nlm.nih.gov/compound/4993
Set type: drug perturbation
Association: gene-drug perturbation associations by differential expression of gene following drug perturbation
Measurement: gene expression by RNA-seq

Increased expression (67):
TRMT112, MYL2, GLS2, KRT18, SNRPD2, C19orf33, BLVRB, RPS15, HSPB1, ATOX1, RPL37A, RPS16, SSR4, NDUFA11, MYL6, TAGLN, FAU, SNU13, MRPL41, NDUFA13, PSMB3, DMAP1, WDR13, NAA10, TIMM8B,
NDUFS8, TNNT1, PRKG1, RPL15, DDTL, LAS1L, RPLP0, PIH1D1, RPL18A, RPL28, MMACHC, RPS5, NDUFB10, MICALL2, GPN2, TMEM238, TNNI3, POLR2L, KRT81, ROMO1, CRYAB, UQCR11, PRDX1, CAMTA1, S100A6,
SNRPA, MRPL40, MLF2, POLD2, SNX8, DNAJC8, GNB1, LGALS1, GAPDH, HSD17B10, CDC20, RPLP2, ZNRD2, HEMK2, KEAP1, MICALL1, UBC

Decreased expression (43):
DHRS2 MRGBP HNRNPAB MBTPS1 ACTG1 CMC1 OSTC OSBPL10 CNDP2 EXOC5 HNRNPD POC1A RSAD1 YBX1 YES1 UBAP2 RBM22 CRELD1 FUCA2 PHLDB2 ERH TMEM98 STMN1 RBM17 EXOC7
MAGEA6 PITRM1 ARPC2 RAB43 LDHD PPM1G TMEM97 SMG1 AFG3L2 USP9X LSM4 PURB ACTN1 CNOT9 TIMELESS COMMD7 MIEN1 UBE2I
